# Genes Down-Regulated In Genes Changed In HDACi 106 Vs Vehicle Treated Friedreich Ataxia Carrier Blood Cells GSE30933

Organism: Homo sapiens
Source: Enrichr library HDSigDB Human 2021
Set type: gene signatures collected for Huntington's disease research
Resource: https://www.hdinhd.org/

Genes (381):
ABHD11 ACO2 ADAP1 ADCK1 ADI1 AFG3L2 AHSA1 AKT1S1 ALG14 ALG8 ALYREF ANKHD1 ANKHD1-EIF4EBP3 AP1B1 AP5S1 APOBR ARHGEF10L ARHGEF18 ARMC10 ARMC6 ARPIN ASTE1 ATF5 ATL3 ATP13A2
ATP2A2 ATP5MC1 AVEN B9D2 BANF1 BCKDHA BLNK BLOC1S5 BOP1 BPNT2 BTK C1QBP CAPN1 CARD9 CAST CCDC34 CCDC43 CCDC81 CCL2 CD84 CEP152 CETN2 CFP CHCHD3 CHMP2A
CHST14 CKS2 CLEC4A CLEC7A CLK4 CNPY3 CNTLN CNTNAP2 COA4 COBLL1 COG7 COMMD1 COQ2 CORO1A CPAP CPLANE2 CRTAP CSTF2 CTPS1 CXCL11 CXCL12 CYB5D1 DDT DDTL DDX10
DERA DIS3L DNAJA4 DNAJB12 DNAJC11 DNAJC25 DNAJC25-GNG10 DNAJC3 DNPEP DOCK7 DPH2 DPP3 DPP9 DRAP1 DRC9 DROSHA DUS3L EBNA1BP2 EIF2B3 ELOVL1 ENC1 ENDOG EPC1 ESR1 EXOSC3
EXOSC5 F13A1 FAM174A FANCD2 FASTKD2 FBN2 FBXO6 FCRL1 FCRL2 FERMT3 FEZ2 FMNL2 FOLR2 FOLR3 FRMD4A FUOM GADD45GIP1 GBE1 GFM1 GIMAP8 GMIP GMPPB GOSR2 GPATCH2 GPATCH4
GPR84 GRWD1 GTF2F2 GTF2IRD2 GTF2IRD2B GTF3C6 GUF1 HAMP HAUS4 HCFC1 HDGF HROB HSP90B1 HSP90B2P HSPA1L HSPH1 HYOU1 ICAM1 ICOSLG IDH2 IGFBP4 IL12RB1 IL27RA IPO4 IQCK
IRAK1 ISOC2 ITFG2 ITGA4 ITPA KCNG1 KCNJ5 KCNK13 KCNK6 KCNMA1 KDELR2 KNOP1 LANCL2 LARP7 LARS2 LETM1 LGALS9 LGALS9B LGALS9C LRFN4 LRP8 LSM1 LST1 LYRM2 MAD2L1
MAN2B2 MARCO MCCC2 MCM5 METTL1 MGAT4A MGLL MICOS13 MIPEP MLEC MLKL MLYCD MPDU1 MPHOSPH6 MRPL12 MRPL15 MRPL24 MRPL27 MRPL54 MRPS35 MRPS7 MTHFD1 MTMR12 MVB12B MYO10
MYO1E MYO5A MYO7A NAAA NAGA NANS NAT8 NAT8B NDUFA10 NDUFA9 NDUFAB1 NDUFAF5 NDUFAF6 NDUFS3 NFKBIB NIBAN3 NIPSNAP2 NME1-NME2 NME2 NME2P1 NOC3L NOG NOL6 NR1H3 NRAS
NRP1 NSDHL NUPR1 ODC1 ODF2 OLFM1 OS9 OSGIN1 PAK1IP1 PARPBP PARVB PARVG PBDC1 PCBD1 PCCB PDE12 PDIA6 PEBP1 PEMT PES1 PGLS PHPT1 PIGW PLK4 PLOD3
PLPP5 PNOC POGLUT3 POLR1C POLR3D POLR3F PPID PPP1R3F PRPF38A PRXL2A PRXL2C PSMA4 PSMB5 PSMG1 PTRHD1 PUM3 PUS1 PVRIG PYCARD QTRT1 RAD51AP1 RAD51D RAP2A RARRES1 RASGRP3
RASSF4 RBM28 RBMX RCN1 RGS12 RGS19 RNH1 RPS21 RPS6KA4 RRP12 RRP15 RRP9 RTCA RTL6 RTP4 SAMD4A SCIMP SEC23B SETD4 SETDB2 SFXN4 SIDT2 SIGLEC1 SIGLEC24P SIGLECL1
SIK1 SIRT2 SLC18B1 SLC1A5 SLC25A14 SLC27A3 SLC2A8 SLC2A9 SLC35A2 SLC35B1 SLC38A12 SLC38A7 SLC45A3 SLC5A6 SLK SMARCB1 SMC2 SNRPF SNX22 SPAG7 SPATS2L SPCS3 SPIB SPRYD4 SRM
SRPK2 SRRD STAB1 STX8 SULF2 SUSD1 SUV39H1 SYNCRIP TANGO2 TEDC1 THOP1 TIFAB TIGAR TIMM21 TIPE2 TMCO4 TMEM268 TNFRSF17 TNFSF13 TOE1 TOMM40 TOR3A TP53 TREX2 TRMT1
TRPV2 TSEN2 TSPAN4 TTC27 TTF2 TUBA1A TUBB4B TXNDC17 TYSND1 TYW3 UBA7 UBFD1 UBIAD1 UFC1 UNG URB2 VBP1 VPS29 VPS35L WASHC2A WASHC2C WDR12 WDR90 ZBTB3 ZDHHC24
ZNF185 ZNF24 ZNF280D ZNF532 ZNHIT2 ZPR1

Study: GSE30933
